Retinoic acid_A498
Homo sapiens, Harmonizome dataset Tahoe Therapeutics Tahoe 100M Perturbation Atlas

Retinoic acid perturbation in A498 cell line (Tahoe Therapeutics)

Set type: drug perturbation
Association: gene-drug perturbation associations by differential expression of gene following drug perturbation
Measurement: gene expression by RNA-seq

Increased expression (100):
- NRIP1 (nuclear receptor interacting protein 1)
- TXNRD1 (thioredoxin reductase 1)
- SMAD3 (SMAD family member 3)
- NRP2 (neuropilin 2)
- FTH1 (ferritin heavy chain 1)
- PLOD2 (procollagen-lysine,2-oxoglutarate 5-dioxygenase 2)
- RAI14 (retinoic acid induced 14)
- MYH9 (myosin heavy chain 9)
- IGFN1 (immunoglobulin like and fibronectin type III domain containing 1)
- UBE2H (ubiquitin conjugating enzyme E2 H)
- JAK1 (Janus kinase 1)
- YWHAZ (tyrosine 3-monooxygenase/tryptophan 5-monooxygenase activation protein zeta)
- GPRC5A (G protein-coupled receptor class C group 5 member A)
- PTK2 (protein tyrosine kinase 2)
- SERPINE1 (serpin family E member 1)
- ABTB2 (ankyrin repeat and BTB domain containing 2)
- GAPDH (glyceraldehyde-3-phosphate dehydrogenase)
- ANKRD33B (ankyrin repeat domain 33B)
- PALM2AKAP2 (PALM2 and AKAP2 fusion)
- HIVEP2 (HIVEP zinc finger 2)
- FTL (ferritin light chain)
- ATP13A3 (ATPase 13A3)
- PTPRJ (protein tyrosine phosphatase receptor type J)
- EPS8 (EGFR pathway substrate 8, signaling adaptor)
- MBNL2 (muscleblind like splicing regulator 2)
- ADAM9 (ADAM metallopeptidase domain 9)
- AKT3 (AKT serine/threonine kinase 3)
- NR3C1 (nuclear receptor subfamily 3 group C member 1)
- RTN4 (reticulon 4)
- APP (amyloid beta precursor protein)
- DHRS3 (dehydrogenase/reductase 3)
- SPTBN1 (spectrin beta, non-erythrocytic 1)
- ATP1B1 (ATPase Na+/K+ transporting subunit beta 1)
- PBX1 (PBX homeobox 1)
- DLG1 (discs large MAGUK scaffold protein 1)
- B2M (beta-2-microglobulin)
- CREB3L2 (cAMP responsive element binding protein 3 like 2)
- CTBP2 (C-terminal binding protein 2)
- RND3 (Rho family GTPase 3)
- SKAP2 (src kinase associated phosphoprotein 2)
- MKI67 (marker of proliferation Ki-67)
- ATP2B1 (ATPase plasma membrane Ca2+ transporting 1)
- KLF7 (KLF transcription factor 7)
- AKR1B1 (aldo-keto reductase family 1 member B)
- SEPTIN9 (septin 9)
- FNDC3B (fibronectin type III domain containing 3B)
- RB1CC1 (RB1 inducible coiled-coil 1)
- TPM3 (tropomyosin 3)
- ICAM1 (intercellular adhesion molecule 1)
- ZFAND3 (zinc finger AN1-type containing 3)
- ITGAV (integrin subunit alpha V)
- ANXA2 (annexin A2)
- SRGAP1 (SLIT-ROBO Rho GTPase activating protein 1)
- STAT3 (signal transducer and activator of transcription 3)
- KTN1 (kinectin 1)
- UGCG (UDP-glucose ceramide glucosyltransferase)
- CDCP1 (CUB domain containing protein 1)
- ITGB1 (integrin subunit beta 1)
- XPO1 (exportin 1)
- ESYT2 (extended synaptotagmin 2)
- MDM2 (MDM2 proto-oncogene)
- RHEB (Ras homolog, mTORC1 binding)
- MBNL1 (muscleblind like splicing regulator 1)
- PDLIM5 (PDZ and LIM domain 5)
- NAMPT (nicotinamide phosphoribosyltransferase)
- PLK2 (polo like kinase 2)
- TGM2 (transglutaminase 2)
- SHB (SH2 domain containing adaptor protein B)
- CADM1 (cell adhesion molecule 1)
- PTBP3 (polypyrimidine tract binding protein 3)
- NAP1L1 (nucleosome assembly protein 1 like 1)
- WAC (WW domain containing adaptor with coiled-coil)
- PPP1R15A (protein phosphatase 1 regulatory subunit 15A)
- RIPK2 (receptor interacting serine/threonine kinase 2)
- SMG1 (SMG1 nonsense mediated mRNA decay associated PI3K related kinase)
- MAP1B (microtubule associated protein 1B)
- CRIM1 (cysteine rich transmembrane BMP regulator 1)
- USP12 (ubiquitin specific peptidase 12)
- UBA6 (ubiquitin like modifier activating enzyme 6)
- TFG (trafficking from ER to golgi regulator)
- RDH10 (retinol dehydrogenase 10)
- LHFPL2 (LHFPL tetraspan subfamily member 2)
- ACTR3 (actin related protein 3)
- USP3 (ubiquitin specific peptidase 3)
- UBR5 (ubiquitin protein ligase E3 component n-recognin 5)
- YWHAQ (tyrosine 3-monooxygenase/tryptophan 5-monooxygenase activation protein theta)
- ADAM17 (ADAM metallopeptidase domain 17)
- DUSP5 (dual specificity phosphatase 5)
- NFAT5 (nuclear factor of activated T cells 5)
- RASA2 (RAS p21 protein activator 2)
- ATF3 (activating transcription factor 3)
- NIPBL (NIPBL cohesin loading factor)
- KMT2E (lysine methyltransferase 2E (inactive))
- ABL2 (ABL proto-oncogene 2, non-receptor tyrosine kinase)
- NFE2L2 (NFE2 like bZIP transcription factor 2)
- OPTN (optineurin)
- KMT2C (lysine methyltransferase 2C)
- ASH1L (ASH1 like histone lysine methyltransferase)
- HELZ (helicase with zinc finger)
- AAK1 (AP2 associated kinase 1)

Decreased expression (100):
- FRMD4A (FERM domain containing 4A)
- GPC6 (glypican 6)
- IGFBP3 (insulin like growth factor binding protein 3)
- TMSB10 (thymosin beta 10)
- SPARC (secreted protein acidic and cysteine rich)
- ZC3HAV1 (zinc finger CCCH-type containing, antiviral 1)
- PDE4D (phosphodiesterase 4D)
- ABCA1 (ATP binding cassette subfamily A member 1)
- CP (ceruloplasmin)
- RRBP1 (ribosome binding protein 1)
- HSPA5 (heat shock protein family A (Hsp70) member 5)
- POTEF (POTE ankyrin domain family member F)
- SCFD2 (sec1 family domain containing 2)
- TSHZ2 (teashirt zinc finger homeobox 2)
- CTSD (cathepsin D)
- KIRREL3 (kirre like nephrin family adhesion molecule 3)
- RIGI (RNA sensor RIG-I)
- ZCCHC7 (zinc finger CCHC-type containing 7)
- RPS6KA2 (ribosomal protein S6 kinase A2)
- SLC5A3 (solute carrier family 5 member 3)
- ITPR1 (inositol 1,4,5-trisphosphate receptor type 1)
- SCD (stearoyl-CoA desaturase)
- HLA-B (major histocompatibility complex, class I, B)
- SORCS2 (sortilin related VPS10 domain containing receptor 2)
- EXOC4 (exocyst complex component 4)
- SPDYA (speedy/RINGO cell cycle regulator family member A)
- IMMP2L (inner mitochondrial membrane peptidase subunit 2)
- PRKCA (protein kinase C alpha)
- NDRG1 (N-myc downstream regulated 1)
- P3H2 (prolyl 3-hydroxylase 2)
- MT2A (metallothionein 2A)
- PUM3 (pumilio RNA binding family member 3)
- P4HB (prolyl 4-hydroxylase subunit beta)
- UBAP2 (ubiquitin associated protein 2)
- RHEX (regulator of hemoglobinization and erythroid cell expansion)
- HSP90AA1 (heat shock protein 90 alpha family class A member 1)
- INTS6 (integrator complex subunit 6)
- FAF1 (Fas associated factor 1)
- EHBP1 (EH domain binding protein 1)
- ITGA3 (integrin subunit alpha 3)
- PREX2 (phosphatidylinositol-3,4,5-trisphosphate dependent Rac exchange factor 2)
- HNRNPA2B1 (heterogeneous nuclear ribonucleoprotein A2/B1)
- MRPS6 (mitochondrial ribosomal protein S6)
- CUX1 (cut like homeobox 1)
- KCNMA1 (potassium calcium-activated channel subfamily M alpha 1)
- COL8A1 (collagen type VIII alpha 1 chain)
- CRK (CRK proto-oncogene, adaptor protein)
- TTC28 (tetratricopeptide repeat domain 28)
- PTPRD (protein tyrosine phosphatase receptor type D)
- TFPI (tissue factor pathway inhibitor)
- PMM2 (phosphomannomutase 2)
- FAM107B (family with sequence similarity 107 member B)
- COL5A1 (collagen type V alpha 1 chain)
- MON2 (MON2 regulator of endosome-to-Golgi trafficking)
- IARS1 (isoleucyl-tRNA synthetase 1)
- SDK1 (sidekick cell adhesion molecule 1)
- MAML2 (mastermind like transcriptional coactivator 2)
- CAP1 (cyclase associated actin cytoskeleton regulatory protein 1)
- RPS21 (ribosomal protein S21)
- CSTF3 (cleavage stimulation factor subunit 3)
- SLC16A3 (solute carrier family 16 member 3)
- MORF4L2 (mortality factor 4 like 2)
- PTH2R (parathyroid hormone 2 receptor)
- APOL1 (apolipoprotein L1)
- GRIN2B (glutamate ionotropic receptor NMDA type subunit 2B)
- GRB10 (growth factor receptor bound protein 10)
- PFN1 (profilin 1)
- GNAS (GNAS complex locus)
- UGGT2 (UDP-glucose glycoprotein glucosyltransferase 2)
- EIF4A1 (eukaryotic translation initiation factor 4A1)
- MBD5 (methyl-CpG binding domain protein 5)
- ANXA4 (annexin A4)
- MAP4 (microtubule associated protein 4)
- NDEL1 (nudE neurodevelopment protein 1 like 1)
- PLSCR2 (phospholipid scramblase 2)
- FSTL1 (follistatin like 1)
- GLIS3 (GLIS family zinc finger 3)
- MMP14 (matrix metallopeptidase 14)
- NEK10 (NIMA related kinase 10)
- SLC39A11 (solute carrier family 39 member 11)
- LARP1B (La ribonucleoprotein 1B)
- SEM1 (SEM1 26S proteasome subunit)
- ARHGEF10 (Rho guanine nucleotide exchange factor 10)
- TMEM263 (transmembrane protein 263)
- SURF4 (surfeit 4)
- GBE1 (1,4-alpha-glucan branching enzyme 1)
- ALCAM (activated leukocyte cell adhesion molecule)
- TPT1 (tumor protein, translationally-controlled 1)
- NUP98 (nucleoporin 98 and 96 precursor)
- GOSR1 (golgi SNAP receptor complex member 1)
- LAMB3 (laminin subunit beta 3)
- PARP14 (poly(ADP-ribose) polymerase family member 14)
- HERC4 (HECT and RLD domain containing E3 ubiquitin protein ligase 4)
- NABP1 (nucleic acid binding protein 1)
- CKAP4 (cytoskeleton associated protein 4)
- CBX3 (chromobox 3)
- COTL1 (coactosin like F-actin binding protein 1)
- ANPEP (alanyl aminopeptidase, membrane)
- DDX5 (DEAD-box helicase 5)
- TPM1 (tropomyosin 1)
